Monocrotaline_COLO 205
Homo sapiens, Harmonizome dataset Tahoe Therapeutics Tahoe 100M Perturbation Atlas

Monocrotaline perturbation in COLO 205 cell line (Tahoe Therapeutics)

Set type: drug perturbation
Association: gene-drug perturbation associations by differential expression of gene following drug perturbation
Measurement: gene expression by RNA-seq

Increased expression (100):
HSPA5, BTBD9, H1-0, SNTB1, ZMYND8, CANX, AHNAK, PGK1, B4GALT5, ZMYM2, CTNND1, MBNL2, ARFGEF2, APOL1, FNDC3A, STK39, ARHGAP26, STAT1, PRELID2, STS, UBR5, NPSR1, PTPRJ, ANKRD10, PATJ,
SERINC5, KDM3A, ARHGAP5, LPP, NKD1, OGA, MACF1, SEL1L, RUNX1, TTC3, ST14, PTGR1, PDK3, LRBA, PARP14, AGAP1, MYH9, ZKSCAN1, TBL1XR1, PTK2, SBF2, PTBP3, WDR45B, ESRP1, SPATS2L,
KMT2C, PCK1, GOLGB1, CAMK2D, PLOD2, TTC39B, FDPS, ASPH, MINDY2, UBR2, OAS2, PPARGC1A, TANC1, ITGA1, ABCA1, JAK1, TXNIP, HSP90AB1, UBC, GNPDA1, DNAJC15, XAF1, MCTP2, VPS37B, HIVEP3,
PHIP, DSCAM, ERO1A, P4HA1, TMEM123, UTY, GCLC, BICRAL, ERRFI1, DOCK1, MSI2, CTNNA1, MED13, DSPP, SERINC3, SLC44A1, PAN3, GSK3B, ZNRF3, CD2AP, AHI1, ARGLU1, ANO6, OS9, RNF43

Decreased expression (100):
- LMO7 (LIM domain 7)
- ANXA2 (annexin A2)
- EGR1 (early growth response 1)
- B2M (beta-2-microglobulin)
- C6orf132 (chromosome 6 open reading frame 132)
- EZR (ezrin)
- MX1 (MX dynamin like GTPase 1)
- TPT1 (tumor protein, translationally-controlled 1)
- IRF1 (interferon regulatory factor 1)
- EPSTI1 (epithelial stromal interaction 1)
- IRS2 (insulin receptor substrate 2)
- P4HB (prolyl 4-hydroxylase subunit beta)
- EXT1 (exostosin glycosyltransferase 1)
- NDRG1 (N-myc downstream regulated 1)
- MAP7 (microtubule associated protein 7)
- POLR2A (RNA polymerase II subunit A)
- MCL1 (MCL1 apoptosis regulator, BCL2 family member)
- IFI27 (interferon alpha inducible protein 27)
- TOP2A (DNA topoisomerase II alpha)
- FOS (Fos proto-oncogene, AP-1 transcription factor subunit)
- RPL23 (ribosomal protein L23)
- RPL35A (ribosomal protein L35a)
- ASH1L (ASH1 like histone lysine methyltransferase)
- FTL (ferritin light chain)
- HM13 (histocompatibility minor 13)
- BCLAF1 (BCL2 associated transcription factor 1)
- POTEF (POTE ankyrin domain family member F)
- TMSB10 (thymosin beta 10)
- UFM1 (ubiquitin fold modifier 1)
- RPLP1 (ribosomal protein lateral stalk subunit P1)
- DNAJC3 (DnaJ heat shock protein family (Hsp40) member C3)
- BLZF1 (basic leucine zipper nuclear factor 1)
- RPS19 (ribosomal protein S19)
- MCTP1 (multiple C2 and transmembrane domain containing 1)
- SMG1 (SMG1 nonsense mediated mRNA decay associated PI3K related kinase)
- TM4SF19 (transmembrane 4 L six family member 19)
- RAB7A (RAB7A, member RAS oncogene family)
- PERP (p53 apoptosis effector related to PMP22)
- ANKHD1 (ankyrin repeat and KH domain containing 1)
- ZNF292 (zinc finger protein 292)
- MORF4L2 (mortality factor 4 like 2)
- PTMA (prothymosin alpha)
- ITGB1 (integrin subunit beta 1)
- S100A6 (S100 calcium binding protein A6)
- RPL26 (ribosomal protein L26)
- ELF3 (E74 like ETS transcription factor 3)
- GLS2 (glutaminase 2)
- DDB1 (damage specific DNA binding protein 1)
- MXD1 (MAX dimerization protein 1)
- MT2A (metallothionein 2A)
- PMM2 (phosphomannomutase 2)
- TFG (trafficking from ER to golgi regulator)
- BAZ1A (bromodomain adjacent to zinc finger domain 1A)
- RPL19 (ribosomal protein L19)
- VMP1 (vacuole membrane protein 1)
- CCNL1 (cyclin L1)
- YWHAZ (tyrosine 3-monooxygenase/tryptophan 5-monooxygenase activation protein zeta)
- RPS8 (ribosomal protein S8)
- FOSB (FosB proto-oncogene, AP-1 transcription factor subunit)
- POU2F2 (POU class 2 homeobox 2)
- TNFRSF10B (TNF receptor superfamily member 10b)
- MRPS6 (mitochondrial ribosomal protein S6)
- SETX (senataxin)
- ERN1 (endoplasmic reticulum to nucleus signaling 1)
- TRIB1 (tribbles pseudokinase 1)
- PLSCR1 (phospholipid scramblase 1)
- ZNF207 (zinc finger protein 207)
- ARF4 (ARF GTPase 4)
- TNS4 (tensin 4)
- RPS6 (ribosomal protein S6)
- MAP3K5 (mitogen-activated protein kinase kinase kinase 5)
- SLC38A1 (solute carrier family 38 member 1)
- RABGEF1 (RAB guanine nucleotide exchange factor 1)
- RPL11 (ribosomal protein L11)
- MTDH (metadherin)
- POMP (proteasome maturation protein)
- TRERF1 (transcriptional regulating factor 1)
- MED4 (mediator complex subunit 4)
- AREG (amphiregulin)
- ANKRD12 (ankyrin repeat domain 12)
- NUCB2 (nucleobindin 2)
- UGDH (UDP-glucose 6-dehydrogenase)
- ANXA1 (annexin A1)
- TBC1D8 (TBC1 domain family member 8)
- GPBP1 (GC-rich promoter binding protein 1)
- RPS12 (ribosomal protein S12)
- TJP1 (tight junction protein 1)
- FTH1 (ferritin heavy chain 1)
- HMGCS1 (3-hydroxy-3-methylglutaryl-CoA synthase 1)
- S100A10 (S100 calcium binding protein A10)
- RPL7A (ribosomal protein L7a)
- SEC24A (SEC24 homolog A, COPII component)
- ASXL1 (ASXL transcriptional regulator 1)
- ARLN (allregulin)
- HLA-B (major histocompatibility complex, class I, B)
- TUFT1 (tuftelin 1)
- ZBTB43 (zinc finger and BTB domain containing 43)
- DIAPH2 (diaphanous related formin 2)
- ZBTB7C (zinc finger and BTB domain containing 7C)
- DDX60 (DExD/H-box helicase 60)
